Gene list: LJP005 MCF7 24H-geldanamycin-1.11
Species: Homo sapiens
Database: Enrichr library LINCS L1000 Chem Pert
Set type: genes differentially expressed after treatment with a drug or compound
Resource: https://clue.io/

Up-regulated or higher (122):
- ABCC5 (ATP binding cassette subfamily C member 5)
- ABHD4 (abhydrolase domain containing 4, N-acyl phospholipase B)
- ACKR3 (atypical chemokine receptor 3)
- ADI1 (acireductone dioxygenase 1)
- AFF1 (ALF transcription elongation factor 1)
- AKAP9 (A-kinase anchoring protein 9)
- AKR1C1 (aldo-keto reductase family 1 member C1)
- AKR1C2 (aldo-keto reductase family 1 member C2)
- BAZ2B (bromodomain adjacent to zinc finger domain 2B)
- BBX (BBX high mobility group box domain containing)
- BCAM (basal cell adhesion molecule (Lutheran blood group))
- BNIP3L (BCL2 interacting protein 3 like)
- BRD8 (bromodomain containing 8)
- BTG1 (BTG anti-proliferation factor 1)
- BTN3A3 (butyrophilin subfamily 3 member A3)
- CALCOCO1 (calcium binding and coiled-coil domain 1)
- CBLB (Cbl proto-oncogene B)
- CCDC28A (coiled-coil domain containing 28A)
- CCL5 (C-C motif chemokine ligand 5)
- CCNG1 (cyclin G1)
- CCNG2 (cyclin G2)
- CDK19 (cyclin dependent kinase 19)
- CITED2 (Cbp/p300 interacting transactivator with ED-rich tail 2)
- COBL (cordon-bleu WH2 repeat protein)
- COL2A1 (collagen type II alpha 1 chain)
- COL4A5 (collagen type IV alpha 5 chain)
- COL9A2 (collagen type IX alpha 2 chain)
- CRYZ (crystallin zeta)
- CXCR4 (C-X-C motif chemokine receptor 4)
- CYFIP2 (cytoplasmic FMR1 interacting protein 2)
- DDIT4 (DNA damage inducible transcript 4)
- DNAJB9 (DnaJ heat shock protein family (Hsp40) member B9)
- EFCAB14 (EF-hand calcium binding domain 14)
- EIF4B (eukaryotic translation initiation factor 4B)
- EPAS1 (endothelial PAS domain protein 1)
- EPCAM (epithelial cell adhesion molecule)
- ERBB2 (erb-b2 receptor tyrosine kinase 2)
- FAM13A (family with sequence similarity 13 member A)
- FAXDC2 (fatty acid hydroxylase domain containing 2)
- FN1 (fibronectin 1)
- FOXO4 (forkhead box O4)
- FXR1 (FMR1 autosomal homolog 1)
- GABARAPL1 (GABA type A receptor associated protein like 1)
- GLRX (glutaredoxin)
- GOLGB1 (golgin B1)
- GOLPH3L (golgi phosphoprotein 3 like)
- GPC3 (glypican 3)
- GPNMB (glycoprotein nmb)
- GPX3 (glutathione peroxidase 3)
- HBP1 (HMG-box transcription factor 1)
- HERPUD1 (homocysteine inducible ER protein with ubiquitin like domain 1)
- HLA-E (major histocompatibility complex, class I, E)
- HMGCR (3-hydroxy-3-methylglutaryl-CoA reductase)
- HMGCS1 (3-hydroxy-3-methylglutaryl-CoA synthase 1)
- HOOK2 (hook microtubule tethering protein 2)
- HOXA5 (homeobox A5)
- HSD17B11 (hydroxysteroid 17-beta dehydrogenase 11)
- HSP90B1 (heat shock protein 90 beta family member 1)
- HSPA1A (heat shock protein family A (Hsp70) member 1A)
- HSPA6 (heat shock protein family A (Hsp70) member 6)
- IGBP1 (immunoglobulin binding protein 1)
- IGF2BP3 (insulin like growth factor 2 mRNA binding protein 3)
- IGFBP3 (insulin like growth factor binding protein 3)
- IGHM (immunoglobulin heavy constant mu)
- IGL (immunoglobulin lambda locus)
- IGLV2-23 (immunoglobulin lambda variable 2-23)
- KDM5B (lysine demethylase 5B)
- KLHDC10 (kelch domain containing 10)
- KLHL24 (kelch like family member 24)
- LETMD1 (LETM1 domain containing 1)
- LOC100272216
- MAGEA3 (MAGE family member A3)
- MAGEA6 (MAGE family member A6)
- MAOA (monoamine oxidase A)
- MKNK2 (MAPK interacting serine/threonine kinase 2)
- MLLT11 (MLLT11 transcription factor 7 cofactor)
- NDRG1 (N-myc downstream regulated 1)
- NEDD4L (NEDD4 like E3 ubiquitin protein ligase)
- NPTX2 (neuronal pentraxin 2)
- NUCB2 (nucleobindin 2)
- P4HA2 (prolyl 4-hydroxylase subunit alpha 2)
- PAN2 (poly(A) specific ribonuclease subunit PAN2)
- PDCD4 (programmed cell death 4)
- PDIA3 (protein disulfide isomerase family A member 3)
- PEG10 (paternally expressed 10)
- PIK3R3 (phosphoinositide-3-kinase regulatory subunit 3)
- PNRC1 (proline rich nuclear receptor coactivator 1)
- PRSS8 (serine protease 8)
- PTOV1 (PTOV1 extended AT-hook containing adaptor protein)
- QPRT (quinolinate phosphoribosyltransferase)
- RAB17 (RAB17, member RAS oncogene family)
- RARRES1 (retinoic acid receptor responder 1)
- RFX5 (regulatory factor X5)
- ROBO1 (roundabout guidance receptor 1)
- RPS11 (ribosomal protein S11)
- S100A4 (S100 calcium binding protein A4)
- SAT1 (spermidine/spermine N1-acetyltransferase 1)
- SC5D (sterol-C5-desaturase)
- SCNN1A (sodium channel epithelial 1 subunit alpha)
- SCPEP1 (serine carboxypeptidase 1)
- SDCBP (syndecan binding protein)
- SEC11A (SEC11 homolog A, signal peptidase complex subunit)
- SEL1L (SEL1L adaptor subunit of SYVN1 ubiquitin ligase)
- SERINC1 (serine incorporator 1)
- SF3B1 (splicing factor 3b subunit 1)
- SGCE (sarcoglycan epsilon)
- SLC11A2 (solute carrier family 11 member 2)
- SLC35E2B (solute carrier family 35 member E2B)
- SNHG32 (small nucleolar RNA host gene 32)
- STC1 (stanniocalcin 1)
- TFPI (tissue factor pathway inhibitor)
- TFPI2 (tissue factor pathway inhibitor 2)
- THSD7A (thrombospondin type 1 domain containing 7A)
- TMEM41B (transmembrane protein 41B)
- TNFSF10 (TNF superfamily member 10)
- TXNIP (thioredoxin interacting protein)
- UBXN7 (UBX domain protein 7)
- VEGFA (vascular endothelial growth factor A)
- VPS28 (VPS28 subunit of ESCRT-I)
- VTCN1 (V-set domain containing T cell activation inhibitor 1)
- WFDC2 (WAP four-disulfide core domain 2)
- WIPI1 (WD repeat domain, phosphoinositide interacting 1)

Down-regulated or lower (130):
- SCRG1 (stimulator of chondrogenesis 1)
- KANK1 (KN motif and ankyrin repeat domains 1)
- FLG (filaggrin)
- F2RL1 (F2R like trypsin receptor 1)
- RAC2 (Rac family small GTPase 2)
- SFN (stratifin)
- RUNX1 (RUNX family transcription factor 1)
- SPRED2 (sprouty related EVH1 domain containing 2)
- TSEN2 (tRNA splicing endonuclease subunit 2)
- NXT1 (nuclear transport factor 2 like export factor 1)
- ENO1 (enolase 1)
- MYBL2 (MYB proto-oncogene like 2)
- EMG1 (EMG1 N1-specific pseudouridine methyltransferase)
- FABP5 (fatty acid binding protein 5)
- TLCD3A (TLC domain containing 3A)
- EIF4EBP1 (eukaryotic translation initiation factor 4E binding protein 1)
- TIMM8B (translocase of inner mitochondrial membrane 8 homolog B)
- DONSON (DNA replication fork stabilization factor DONSON)
- CENPU (centromere protein U)
- PHLDA2 (pleckstrin homology like domain family A member 2)
- FAH (fumarylacetoacetate hydrolase)
- TIPIN (TIMELESS interacting protein)
- KRT16 (keratin 16)
- MCM4 (minichromosome maintenance complex component 4)
- FAM216A (family with sequence similarity 216 member A)
- ASF1B (anti-silencing function 1B histone chaperone)
- EREG (epiregulin)
- KLF6 (KLF transcription factor 6)
- PPA1 (inorganic pyrophosphatase 1)
- KRT6B (keratin 6B)
- CKLF (chemokine like factor)
- GINS2 (GINS complex subunit 2)
- DHFR (dihydrofolate reductase)
- MELK (maternal embryonic leucine zipper kinase)
- GART (phosphoribosylglycinamide formyltransferase, phosphoribosylglycinamide synthetase, phosphoribosylaminoimidazole synthetase)
- MRPL15 (mitochondrial ribosomal protein L15)
- HOPX (HOP homeobox)
- CDC6 (cell division cycle 6)
- S100A2 (S100 calcium binding protein A2)
- MCM10 (minichromosome maintenance 10 replication initiation factor)
- PYCR1 (pyrroline-5-carboxylate reductase 1)
- METRN (meteorin, glial cell differentiation regulator)
- DTL (denticleless E3 ubiquitin protein ligase adapter)
- PNP (purine nucleoside phosphorylase)
- AGT (angiotensinogen)
- MCM3 (minichromosome maintenance complex component 3)
- CLTB (clathrin light chain B)
- SLC5A6 (solute carrier family 5 member 6)
- RRM2 (ribonucleotide reductase regulatory subunit M2)
- NAA15 (N-alpha-acetyltransferase 15, NatA auxiliary subunit)
- TXNDC9 (thioredoxin domain containing 9)
- JPT1 (Jupiter microtubule associated homolog 1)
- SPP1 (secreted phosphoprotein 1)
- GALE (UDP-galactose-4-epimerase)
- MRTO4 (MRT4 homolog, ribosome maturation factor)
- PDGFRA (platelet derived growth factor receptor alpha)
- CCDC85B (coiled-coil domain containing 85B)
- LSM7 (LSM7 homolog, U6 small nuclear RNA and mRNA degradation associated)
- FEN1 (flap structure-specific endonuclease 1)
- BOP1 (BOP1 ribosomal biogenesis factor)
- LGALS4 (galectin 4)
- INPP4B (inositol polyphosphate-4-phosphatase type II B)
- SMAD3 (SMAD family member 3)
- S100A7 (S100 calcium binding protein A7)
- MCM5 (minichromosome maintenance complex component 5)
- S100A9 (S100 calcium binding protein A9)
- RANBP1 (RAN binding protein 1)
- AREG (amphiregulin)
- PRKD3 (protein kinase D3)
- ADISSP (adipose secreted signaling protein)
- PTX3 (pentraxin 3)
- KRT17 (keratin 17)
- SERPINE2 (serpin family E member 2)
- NRIP1 (nuclear receptor interacting protein 1)
- AMDHD2 (amidohydrolase domain containing 2)
- ABLIM1 (actin binding LIM protein 1)
- JAG1 (jagged canonical Notch ligand 1)
- KRT23 (keratin 23)
- YWHAH (tyrosine 3-monooxygenase/tryptophan 5-monooxygenase activation protein eta)
- LOXL1 (lysyl oxidase like 1)
- PPIF (peptidylprolyl isomerase F)
- IPO4 (importin 4)
- NME1 (NME/NM23 nucleoside diphosphate kinase 1)
- CDC45 (cell division cycle 45)
- RXYLT1 (ribitol xylosyltransferase 1)
- NOP56 (NOP56 ribonucleoprotein)
- BHLHE41 (basic helix-loop-helix family member e41)
- CA2 (carbonic anhydrase 2)
- SRSF7 (serine and arginine rich splicing factor 7)
- MRPS12 (mitochondrial ribosomal protein S12)
- CCNE2 (cyclin E2)
- GINS1 (GINS complex subunit 1)
- MMP7 (matrix metallopeptidase 7)
- PDSS1 (decaprenyl diphosphate synthase subunit 1)
- DCTPP1 (dCTP pyrophosphatase 1)
- DNPH1 (2'-deoxynucleoside 5'-phosphate N-hydrolase 1)
- PRR7 (proline rich 7, synaptic)
- NPM3 (nucleophosmin/nucleoplasmin 3)
- MTHFD1 (methylenetetrahydrofolate dehydrogenase, cyclohydrolase and formyltetrahydrofolate synthetase 1)
- F12 (coagulation factor XII)
- TM4SF1 (transmembrane 4 L six family member 1)
- DDX21 (DExD-box helicase 21)
- SERPINB5 (serpin family B member 5)
- PAFAH1B3 (platelet activating factor acetylhydrolase 1b catalytic subunit 3)
- ACTN1 (actinin alpha 1)
- EGR3 (early growth response 3)
- EMP1 (epithelial membrane protein 1)
- FAR2 (fatty acyl-CoA reductase 2)
- TUBB2A (tubulin beta 2A class IIa)
- TFF1 (trefoil factor 1)
- MYC (MYC proto-oncogene, bHLH transcription factor)
- SDC1 (syndecan 1)
- CDC25A (cell division cycle 25A)
- S100A8 (S100 calcium binding protein A8)
- PRIM1 (DNA primase subunit 1)
- NHP2 (NHP2 ribonucleoprotein)
- RRS1 (regulator of ribosome synthesis 1)
- SRM (spermidine synthase)
- DESI1 (desumoylating isopeptidase 1)
- ACOT7 (acyl-CoA thioesterase 7)
- UPP1 (uridine phosphorylase 1)
- CXCL14 (C-X-C motif chemokine ligand 14)
- MCM6 (minichromosome maintenance complex component 6)
- NOP16 (NOP16 nucleolar protein)
- UCHL3 (ubiquitin C-terminal hydrolase L3)
- HNRNPAB (heterogeneous nuclear ribonucleoprotein A/B)
- MAP3K5 (mitogen-activated protein kinase kinase kinase 5)
- ICAM3 (intercellular adhesion molecule 3)
- CCND1 (cyclin D1)
- TIAM1 (TIAM Rac1 associated GEF 1)
